autism spectrum disorder DOID-0060041 human GSE25507 sample 1029
Homo sapiens, Enrichr library Disease Perturbations from GEO

Study: GSE25507
Set type: genes differentially expressed in disease samples or models against controls
Resource: http://www.ncbi.nlm.nih.gov/geo/

Up-regulated or higher (303):
ABHD17A, ACADVL, ACRBP, ADGRE1, ADGRG1, ADI1, AKR1C3, ALDH2, ALOX5AP, AMPD2, ANXA2, AP1S2, APLP2, ARL6IP5, ARMCX6, ARPC1B, ATP5F1B, ATP5MG, ATP5MK, ATP6AP1, ATP6V1F, BTG1, C12orf57, C1orf162, CA2,
CAT, CAVIN2, CCL4, CCND3, CCR3, CD14, CD160, CD247, CD300LF, CD48, CD55, CD63, CD93, CDK2AP1, CFD, CFP, CHCHD2, CHST2, CLC, CLEC1B, CLIC3, COMMD7, COX4I1, COX5B, COX7A2L,
CRIP1, CST3, CSTA, CSTB, CTBP2, CTSH, CTSW, CX3CR1, CXCR4, CYAT1, DBI, DDIT4, DENND2D, DOK2, DYNLL1, ECH1, EDF1, EEF1B2, EEF1D, EEF1G, EIF1, EIF3E, EIF3G, EIF3H, EIF3K,
EIF4B, ELOB, EMP3, EPB41L4A-AS1, F13A1, FAU, FBL, FCGRT, FCN1, FGFBP2, FIS1, FTH1, FXYD5, GFOD1, GNG11, GNLY, GOLGA8H, GPX1, GPX4, GZMA, GZMB, GZMH, H1-2, H2AC6, H2BC12,
H2BC12L, H2BC21, H2BC5, H3C10, HCST, HERPUD1, HEXB, HLA-DQA1, HLA-DRB1, HLA-DRB4, HLA-DRB5, HVCN1, ICAM2, ICAM3, ID2B, IFI30, IL2RB, IMP3, IRF8, IRS2, ITGB2, JCHAIN, KLRB1, KLRD1, KLRF1,
LAMTOR4, LGALS1, LGALS3, LOC100507025, LPCAT1, LST1, LTA4H, MAFB, MAN2B1, MAP1LC3B, MAP2K1, MAP3K7CL, METRNL, MFSD1, MIF, MLH3, MMD, MPEG1, MS4A7, MTCH1, MYADM, NACA, NAGK, NDUFA1, NDUFA12,
NDUFA13, NDUFA3, NDUFB1, NDUFS5, NFKBIA, NKG7, NME1-NME2, NOP10, NOP53, NPC2, NRGN, OAZ2, ODC1, OST4, PARK7, PDLIM1, PECAM1, PF4, PFDN5, PGAM1, PGRMC1, POLR2G, POLR2J, PPBP, PRDX6,
PRF1, PRKAR2B, PRSS33, PSAP, PTDSS1, PTGDS, PTPRO, PTRHD1, QARS, RACK1, RAP1B, RASSF2, RASSF5, RBP7, RBX1, RETN, RFLNB, RGS18, RGS2, RNASE2, RNASE6, RPL12, RPL13, RPL13A, RPL14,
RPL15, RPL17, RPL18, RPL18AP3, RPL19, RPL22, RPL23, RPL24, RPL27, RPL29, RPL3, RPL30, RPL31, RPL32, RPL34, RPL35, RPL35A, RPL36, RPL36A, RPL36AL, RPL38, RPL7A, RPL8, RPLP0, RPLP2,
RPS12, RPS13, RPS14P3, RPS15, RPS18, RPS19, RPS21, RPS29, RPS3, RPS4X, RPS4Y1, RPS5, RPS7, RPS9, RPSA, RUNX3, S100A10, S100A4, S1PR5, SEC11A, SEC31B, SELENOK, SELENOW, SFT2D1, SGK1,
SH2D1B, SH2D2A, SIGLEC10, SLC25A6, SLC7A7, SMIM26, SNHG32, SNHG6, SNN, SNRPD2, SPARC, SPON2, SSR4, STARD3NL, STARD7, SULF2, SULT1A1, SYNGR2, SYTL1, TBCB, TBX21, TGFBI, TIMM8B, TIMP1, TKT,
TMEM258, TMEM50A, TMSB10, TOMM6, TOMM7, TRAPPC5, TRMT112, TSC22D3, TUBA4A, TUBB1, TXNIP, TYROBP, UBA52, UBB, UBC, UBL5, UQCRH, UQCRQ, UXT, VAMP8, VCAN, VCL, VIM, VPS28, WBP1L,
XCL2, YPEL5, ZFAS1

Down-regulated or lower (297):
LDHB, TUBA1C, GZMK, ARPC2, LYN, RIGI, IL1B, NAMPT, B2M, PTTG1, TMEM123, DEFA3, LAP3, WAS, PSMB9, IFITM3, MNDA, AIM2, PHF11, RPS27, UBA7, IL32, NT5C3A, TRANK1, CNN2,
LY96, CXCR1, CYSTM1, MMADHC, MBOAT7, FYB1, UBE2L6, SNRPA, CD2, AQP9, HLA-F, GBP1, MT-CO2, MX2, DCAF6, CCR1, CLEC2B, MT1H, TNFRSF1A, SCO2, SP110, RSAD2, HLA-C, MX1, CDC25B,
MBP, ITM2B, ZFP36, BTN3A2, MVP, IFI35, PSMA4, MMP25, RAC2, IGKV1OR2-108, DYSF, GBP2, HBA1, CXCR2, CD52, RPL39, RAN, TNFSF13B, TNFSF10, ARPC3, CD3D, HBG2, IFI44L, SHISA5, MIR1244-3,
IFITM1, ADAR, IGHG2, GYG1, LBH, RNF19B, MYL12B, ISG20, HSP90AA1, LDHA, NPM1, RASSF3, LTB, ATG16L2, XAF1, RPL10A, PSME2, TYMP, OAZ1, CD177, S100A11, WARS1, TUBA1B, TMEM71, CD37,
HLA-DPA1, H3-3B, HLA-B, IFIT3, ZNFX1, NCF1, PSME1, IFIT1, LCP1, P2RX5, HNRNPK, MCEMP1, SLC22A4, MYO1F, HLA-J, SRGN, IFI6, OASL, GAA, ISCU, IGKV4-1, PLSCR1, NUCB1, GPSM3, CD8A,
CSF2RB, FCGR1CP, LBR, MMP9, LYSMD2, MYOM2, GAPDH, RNF149, NFE2, ZYX, CSF3R, TAPBP, PARP14, SAT1, TUBA1A, HMGN2, IRF1, H2AZ1, ARHGAP45, SOD2, EEF1A1P9, MT-ATP6, LITAF, PTPRC, PPT1,
HSPA6, ITM2A, PPP1R18, ACSL1, ACTR3, FGL2, ADM, DHRS13, PCNA, PLAAT4, TRAC, XPO6, SECTM1, MT1HL1, LILRB2, HSPA8, CCR5, VNN2, IFIT2, STAT2, MT-ND3, PTPN6, DHRS9, S100P, LRP10,
SAMD9L, PFN1, RIPOR2, TPT1, KCNJ2, YWHAQ, FRAT2, ZWINT, MT1X, IL4R, LINC01002, LRG1, CMPK2, EPSTI1, ACTB, MXD1, TSEN34, SELPLG, AIF1, RGL4, IRF9, NLRC5, ANXA3, HCAR3, LOC100131564,
ACTG1, IFI44, GBP5, IFI16, TAP1, MKNK2, FCGR1BP, PPP1CA, H3P6, ISG15, IL2RG, LIMK2, HLA-E, NCF4, DTX3L, TMEM140, MT-ND4, MT-CO1, LOC652493, RHOG, RPS25, PSMB8, LILRB3, GIMAP4, OAS1,
PARP9, FLOT2, NIBAN1, IFITM2, HLA-G, FCGR2A, OAS3, FAM8A1, CFL1, NMI, SLPI, S100A9, GPR171, S100A8, SHKBP1, MT-ND2, ACTN1, SQOR, NAPSB, HLA-DRB3, RRM2, FCGR3A, IFIT5, LCK, MT2A,
PSMB10, HCK, IRF7, GNG10, C5AR1, KPNB1, FCGR3B, APOL3, HBB, SERPING1, IGK, STMN3, APOBEC3A, TMSB4X, TRMT5, FCGR2B, LRRK2, HLA-A, SELL, TRBC1, RPL9, LILRA6, GLRX, TYMS, HUWE1,
BCL2A1, TNFAIP6, STAT1, FFAR2, HERC5, SERPINA1, LSP1, SIGLEC5, GSTK1, RTP4, PTMA, MSRB1, R3HDM4, HNRNPA1P10, ITGB2-AS1, TCIRG1, LY6E, CST7, EVI2B, TRIM22, CCL5, P2RY13
